Organism: Homo sapiens
Source: Harmonizome dataset Tahoe Therapeutics Tahoe 100M Perturbation Atlas
Set type: drug perturbation
Association: gene-drug perturbation associations by differential expression of gene following drug perturbation
Measurement: gene expression by RNA-seq

Increased expression (100):
- SERPINE1 (serpin family E member 1)
- AKAP12 (A-kinase anchoring protein 12)
- SPTBN1 (spectrin beta, non-erythrocytic 1)
- SPAG9 (sperm associated antigen 9)
- PTPRJ (protein tyrosine phosphatase receptor type J)
- UACA (uveal autoantigen with coiled-coil domains and ankyrin repeats)
- DGKD (diacylglycerol kinase delta)
- ERO1A (endoplasmic reticulum oxidoreductase 1 alpha)
- TOP2A (DNA topoisomerase II alpha)
- NUP58 (nucleoporin 58)
- PLOD2 (procollagen-lysine,2-oxoglutarate 5-dioxygenase 2)
- ITGB1 (integrin subunit beta 1)
- FMNL2 (formin like 2)
- FAM13A (family with sequence similarity 13 member A)
- HSP90AB1 (heat shock protein 90 alpha family class B member 1)
- PABPC1 (poly(A) binding protein cytoplasmic 1)
- FLNB (filamin B)
- KTN1 (kinectin 1)
- MYH9 (myosin heavy chain 9)
- ANKRD11 (ankyrin repeat domain 11)
- PGK1 (phosphoglycerate kinase 1)
- UBA6 (ubiquitin like modifier activating enzyme 6)
- GBE1 (1,4-alpha-glucan branching enzyme 1)
- BNIP3L (BCL2 interacting protein 3 like)
- GOLGA4 (golgin A4)
- ADAM17 (ADAM metallopeptidase domain 17)
- USP3 (ubiquitin specific peptidase 3)
- HELZ (helicase with zinc finger)
- TNIP1 (TNFAIP3 interacting protein 1)
- KMT2E (lysine methyltransferase 2E (inactive))
- ECT2 (epithelial cell transforming 2)
- ESYT2 (extended synaptotagmin 2)
- FA2H (fatty acid 2-hydroxylase)
- NGLY1 (N-glycanase 1)
- SRRM2 (serine/arginine repetitive matrix 2)
- SET (SET nuclear proto-oncogene)
- NDRG1 (N-myc downstream regulated 1)
- RPS2 (ribosomal protein S2)
- UBR5 (ubiquitin protein ligase E3 component n-recognin 5)
- TRIO (trio Rho guanine nucleotide exchange factor)
- TAF15 (TATA-box binding protein associated factor 15)
- SRP54 (signal recognition particle 54)
- MYOF (myoferlin)
- PRELID2 (PRELI domain containing 2)
- AKT3 (AKT serine/threonine kinase 3)
- HNRNPA1 (heterogeneous nuclear ribonucleoprotein A1)
- ATP13A3 (ATPase 13A3)
- HDGF (heparin binding growth factor)
- HILPDA (hypoxia inducible lipid droplet associated)
- ZNF292 (zinc finger protein 292)
- PRAG1 (PEAK1 related, kinase-activating pseudokinase 1)
- PTMA (prothymosin alpha)
- RBPJ (recombination signal binding protein for immunoglobulin kappa J region)
- MKI67 (marker of proliferation Ki-67)
- PCBP2 (poly(rC) binding protein 2)
- RB1CC1 (RB1 inducible coiled-coil 1)
- VEZT (vezatin, adherens junctions transmembrane protein)
- P4HA1 (prolyl 4-hydroxylase subunit alpha 1)
- MXI1 (MAX interactor 1, dimerization protein)
- BIRC6 (baculoviral IAP repeat containing 6)
- MSN (moesin)
- PYGL (glycogen phosphorylase L)
- ANLN (anillin, actin binding protein)
- SEC24A (SEC24 homolog A, COPII component)
- NBAS (NBAS subunit of NRZ tethering complex)
- MINDY2 (MINDY lysine 48 deubiquitinase 2)
- EEF2 (eukaryotic translation elongation factor 2)
- BIRC3 (baculoviral IAP repeat containing 3)
- NAP1L1 (nucleosome assembly protein 1 like 1)
- HIP1 (huntingtin interacting protein 1)
- TRPM7 (transient receptor potential cation channel subfamily M member 7)
- NPM1 (nucleophosmin 1)
- TPR (translocated promoter region, nuclear basket protein)
- RNF24 (ring finger protein 24)
- C1D (C1D nuclear receptor corepressor)
- MYO1B (myosin IB)
- PRRC2C (proline rich coiled-coil 2C)
- USP9X (ubiquitin specific peptidase 9 X-linked)
- TPD52 (tumor protein D52)
- KCMF1 (potassium channel modulatory factor 1)
- RASA2 (RAS p21 protein activator 2)
- RAI1 (retinoic acid induced 1)
- YEATS2 (YEATS domain containing 2)
- HSP90B1 (heat shock protein 90 beta family member 1)
- CKAP5 (cytoskeleton associated protein 5)
- HSPD1 (heat shock protein family D (Hsp60) member 1)
- UBE2O (ubiquitin conjugating enzyme E2 O)
- DDIT4 (DNA damage inducible transcript 4)
- PNISR (PNN interacting serine and arginine rich protein)
- PFN1 (profilin 1)
- RAB8B (RAB8B, member RAS oncogene family)
- SMAD3 (SMAD family member 3)
- KDM3A (lysine demethylase 3A)
- CDC27 (cell division cycle 27)
- KIF5B (kinesin family member 5B)
- IRAK2 (interleukin 1 receptor associated kinase 2)
- USP37 (ubiquitin specific peptidase 37)
- SHB (SH2 domain containing adaptor protein B)
- MLLT10 (MLLT10 histone lysine methyltransferase DOT1L cofactor)
- BNIP3 (BCL2 interacting protein 3)

Decreased expression (100):
GAPDH, TMSB10, PDE4D, PAPPA, KYNU, KRT81, TM4SF1, EXT1, ZSWIM6, UBC, IGFBP4, CSGALNACT1, PDE10A, FTL, ZBTB20, OSMR, VCL, PHLDB2, CD55, EHBP1, IGFBP3, MT2A, FTH1, RPS6, MT1X,
AHNAK, RPS24, NCOA7, TPT1, RPS16, RPLP1, LOC112694756, PITPNC1, ACTG1, TNS3, AKR1C2, BICC1, TXNRD1, EFNA5, IGF1R, SLC35F3, DOCK5, RPS19, RPL28, RPS27A, GLIS3, SRGAP1, PALLD, KRT7, TPM1,
THSD4, ATP2B1, PARP14, SP100, RPL8, ALDH1A1, EGR1, RPLP2, ALCAM, POLR2A, ACTN4, FNDC3B, POTEF, ANXA2, GOLGB1, JMJD1C, RPL23, RPS5, HSPA5, RPS23, ARIH1, CEMIP, SLC7A11, RPL38, RNF213,
RPL32, RPS11, ZC3H12C, NTN4, RPS13, TFPI, RSPO3, ST6GAL2, ERN1, S100A10, MYO9A, DDX5, NRP1, RPL19, SLC38A2, GABRB3, FOXP1, RRBP1, ABL2, RPS21, RHCG, PBX1, CRIM1, CUX1, EIF4A1

Set: Flumatinib (mesylate)_A549
Flumatinib (mesylate) perturbation in A549 cell line (Tahoe Therapeutics)
